Organism: Homo sapiens
Source: Harmonizome dataset NIBR DRUG-seq U2OS MoA Box Gene Expression Profiles
Set type: drug perturbation
Association: gene-drug perturbation associations by differential expression of gene following drug perturbation
Measurement: gene expression by RNA-seq

Increased expression (20):
HSPB1 ID3 CRYAB MDK KRT17 GNAS MFAP2 MYL2 ID1 TUBB SELENOM CLU KRT8 BLVRB RHOA RHCG SCD TIMM8B SERF2 RARRES2

Decreased expression (14):
MT2A, ITGB5, TGM2, FHL2, ETV4, DNAJC5, RAB7B, RAN, MAFF, COTL1, CAPN2, HSP90AB1, MYEOV, SLC43A3

Set: BB-26-JS03_10uM
Dose=10uM (Novartis)
